Organism: Homo sapiens
Source: Harmonizome dataset Carcinogenome Chemical Perturbation Carcinogenicity Signatures
Set type: small molecule perturbation
Association: gene-small molecule perturbation associations by differential expression of gene following small molecule perturbation
Measurement: gene expression by L1000 assay

Increased expression (17):
CHMP6 STIMATE GPER1 ABCC5 EPHB2 ADRB2 PPARG EPN2 DYNLT3 NR1H2 TAC4 MYLK CSK ADGRE5 NMU P4HTM PNKP

Decreased expression (22):
ST6GALNAC2 CASP7 PPP2R3C NUP93 LAP3 PECR PEG10 IARS2 SLC7A5 GOLT1B DNM1L CHMP4B MAP7 GNAS OXA1L MAP4K4 FGFR4 PKIG USP6NL CPNE3 NUDC LDHD

Gene set: CRCGN012_HEPG2_24H:B15
4'-(chloroacetyl)acetanilide 10.05 um perturbation at 24 h in HEPG2 (Carcinogenome)
